# Differentially Expressed Genes In White Adipose Intestinal Tissue Of HD Q175 Mice PMID26900923

Organism: Homo sapiens
Source: Enrichr library HDSigDB Human 2021
Set type: gene signatures collected for Huntington's disease research
Resource: https://www.hdinhd.org/

Genes (353):
ACAA1, CTRB2, ORM2, AKR7L, ALAD, EGFL7, NUPR1, CDC42EP5, DMBT1, RAPGEFL1, DLL1, TMEM125, NRDC, TRAV23DV6, REG3G, FOXF1, APOL3, TSPO, OGFOD3, RALB, CTRL, ROMO1, MSRB1, SAA1, AQP11,
SPINK1, SCARF1, INCA1, MYH14, HYAL2, TBX3, NDUFB6, CPA1, NME1-NME2, USP43, HDHD3, PRSS3P2, IFI27, CHIA, WNT2, SLC25A34, MRPL4, IL5RA, TCF7L2, BCAR1, LILRB5, FERMT1, PIP4P2, CDC42EP2, CTHRC1,
PEX10, CIMAP1B, REG1A, SCN1B, MUC17, IGKV2D-28, RHBDD3, MGAM, UQCR11, SLC25A40, RSPH3, GALNT11, SAA2, ID1, SMC1A, HOXB8, SYCN, UGT1A7, NME2P1, SH3GL2, IGKV4-1, IFI27L1, DGCR6L, TM7SF2, CTRB1,
RNF128, GNB2, HSPA1B, DGCR6, SLC25A39, AMY2A, SEPTIN5, CPB1, PPP1R14C, CLPS, PRSS2, ZG16, PPM1E, SLC9A3, ORM1, MGST3, XPNPEP2, AMY1B, ADAMTS4, IL22RA1, PAK6, TIMM22, KRT23, SLC60A2, NDUFC2-KCTD14,
ABHD1, CEL, ACE, LILRA2, ACADL, BAG3, ACBD4, RPS6KA4, COX8A, SLC25A20, S100A8, NTS, CEBPB, BAD, DARS1, FRS3, LRP12, REEP6, ANKLE2, LRATD1, FBXW9, MALL, RASIP1, SAA3P, UGT1A10,
LYPD1, DMAC2, ANGEL2, JUN, SERPINA3, MME, CHCHD2P9, PSPC1, CELA3A, NAPRT, ESPN, NRARP, SERTAD1, HMGCL, CLEC2D, CYP2C19, ACCSL, ACY3, RORC, GSTP1, SDSL, PHOSPHO1, APOC3, ATP6V0C, LILRA6,
MPDU1, MRPS12, HPCA, PPP1R16A, RAB4A, IGKV5-2, ADIG, RDH13, SOWAHC, CGN, ETS2, PRSS3, TIMM13, SLC13A1, POLR2B, IGKV2-30, NAT8B, ABHD3, NOVA2, CELA2A, APOL4, SPIDR, ICE2, ELANE, ZSWIM7,
DGAT1, UGT1A8, UGT1A6, COX6A1, PRTN3, RARRES1, S100A9, APOLD1, GPX2, CLEC4D, NEURL1B, UQCRQ, CYP2C18, APBA3, CHCHD10, PRND, ABRAXAS1, KRT19, GATA5, APOL1, LILRA1, AMY1C, PNLIP, IFI27L2, GUCA2B,
HSD17B13, SPINK4, ABCC10, PPP1R1B, KATNAL2, PPARA, COX7C, CYP2C9, FOSL2, LILRB2, SLC13A2, AKR1B10, WDR45B, COX4I1, NDUFC2, MCRIP2, AMY1A, RNASE1, BCL6B, CELA3B, CCDC124, SP5, NDUFA13, NAT8, BUB1B-PAK6,
FOS, HCAR3, DPYD, NR2F6, LILRA3, GPR137C, ATP8B1, CNKSR1, LRRC56, ADD3, TMEM102, AKR1B15, APOL2, HCAR2, PTPRR, PDZK1IP1, SMDT1, INTS4, LYPD8, KRT18, PRSS1, CLCN2, NGEF, EPHA1, LTF,
IGKV1-27, UQCR10, KCMF1, SLFN12L, NDUFB11, PHETA1, CCL25, CCDC66, MRPL55, HRAS, ZNF703, AMY2B, LILRB1, COQ8B, B4GALNT2, CCN1, APLN, GJB3, SLC67A1, IGKV2D-30, H1-10, RHOU, IGKV2-40, CLDN15, CELA1,
AKR7A2, EFNB1, PRDX5, HOXA5, PLEKHG6, HDC, REG3A, SPICE1, MSANTD1, PNLIPRP2, WNT4, REG1B, UGT1A9, CHCHD2, CLCA4, ERF, PRSS8, LILRA4, PNLIPRP1, MYH4, ZNF880, NME2, PPP1R1A, OAS1, GPR39,
OLFM4, HSPA1A, FABP2, IGKV2D-24, GFOD2, ADTRP, CPA2, WDR5B, HAS1, QSOX1, SLU7, ELOB, HIGD2B, MRPS34, NDUFS5, SLC15A1, MUC4, EPHA2, OAF, SRBD1, C1QTNF12, DAP, ARHGAP26, GP2, SACK1H,
SLFN12, CLCN1, FKBPL, TRPV3, HTR2B, CA4, TLCD4, IGKV2-24, RBP7, BAG1, SMIM24, CELA2B, PSMD4, KLK1, SPIRE2, SLC46A1, AKR7A3, NDUFB8, PAM16, PKDCC, PPARGC1A, BAIAP2L1, EPS8L2, HIGD2A, TST,
UNC93A, MAP3K21, MUC2

Study: PMID:26900923
